Organism: Homo sapiens
Source: DSigDB
Evidence: expression signature from Connectivity Map microarrays

Down in MCF7 cells (137):
ABCD3, ACKR3, ACYP1, ADCY1, ADD3, ADGRA3, AKR1C3, ARB2A, ASB13, B3GNT2, B4GALT5, BICD2, BMP4, BRINP3, C1GALT1C1, C1orf115, C1orf216, CA2, CBX6, CCNE2, CD59, CENPI, CEP68, CROT, DDX3X,
DIPK1A, DLGAP5, DNAJA1, DNAJC22, DNMT3B, DPY19L1, DTL, E2F8, ECHDC3, EFHD2, EIF4EBP2, ELK3, EPPK1, ERCC6L, FAM111A, FANCL, FASTKD1, FGFR3, FHOD1, GPR137B, GPRC5B, HELLS, HHEX, HSPA1A, HSPA1B,
HSPA2, HSPA8, HSPH1, ID2, IGSF3, IP6K2, IQSEC1, IRX5, JADE2, KANK2, KBTBD4, KCNS3, LGR4, LHX2, LRFN4, MAPKAP1, MARCKSL1, MAST3, MAT2A, MCAM, MCM10, MCM3AP-AS1, MEGF9, MGAT5, MSMB,
MTERF1, MTF2, MYB, NACC2, NAT1, NFATC1, NOTCH3, NR2F2, NUP210, OLFM1, OPN3, PCGF3, PCNA, PCYOX1, PDK3, PEX11A, PLXNA1, POLE2, PRKCD, PSRC1, RAB29, RALGDS, RBM12, RBM38, RET,
RGS19, RHOB, RIC8B, RIMS3, RIT1, RNF38, RXRA, SACS, SALL2, SDC1, SEMA3F, SKP2, SLC27A3, SLC5A3, SLC61A1, SLC6A14, SNN, SNORD14C, SNORD14D, SNRNP35, SOBP, SPANXA1, SPANXA2, SPANXB1, SPANXC,
SPANXD, TCAF1, TDRD7, TFRC, TMEM164, TMT1A, TRAF5, TUBB2A, ZC3HAV1, ZFTA, ZMAT3, ZNF813

Up in MCF7 cells (407):
MAP3K9, H3C7, H4C6, HOOK1, LPIN1, HSD17B7, GPR87, PDE4DIP, TMEM231, WDR45, ERO1B, MAGT1, TAF1D, RHOQ, CCNG2, TMED7-TICAM2, H2AC11, CSGALNACT2, GOT1, PMAIP1, FBXL6, C2CD2L, CEBPB, ZNF140, PCK2,
H2AC6, THAP9-AS1, DDIT3, ARHGEF2, MSTO2P, ENTPD7, ZNF26, PGM1, CASP3, TRIM2, NUCB2, PLA2G3, SMOX, EPOR, TMEM39A, POPDC3, TVP23B, SNHG17, CDKN1A, H3C1, KRCC1, UFL1, OGT, FOXJ2, POLR3B,
LIAS, PRSS16, PER2, CPEB3, LOC100129924, H4C14, DNAJC6, ENTREP1, ZFPL1, SEC24A, PDIA4, AGR2, PPIP5K2, SRPRB, KIF16B, ATF4, BET1, SSR1, VEGFA, CAMTA2, FYN, MCF2L, ZNF571, ARF4, AP3D1,
TULP3, LDLR, PDIA5, GFPT1, YIPF5, TNFRSF10B, WARS1, RIOK2, SNORA32, C1orf50, KIZ, RRBP1, FLJ42627, ASNS, SLC7A1, SH3TC1, H3C2, ARHGEF9, TBL2, H4C8, ZRSR2P1, H3C3, NFE2L1, H2AC12, NAV2,
GRB10, TRIM27, SLC33A1, MIR3652, LRIF1, NR4A2, TUFT1, PPFIA1, VAV3, EDEM2, TSPYL2, KIAA0513, TMEM214, CREB3, SAMD4A, SNORA40, SLC35E1, ATG13, MIA2, AMIGO3, ARFGAP3, SLC1A4, TRIB3, FNDC3A, ABITRAM,
SHMT2, H4C1, SHC1, GOSR2, GOLT1B, AKAP17A, MAPK6, MTUS2, TMF1, CBX4, FKBP14, POLR3C, MOGS, TIMM9, MT2A, RPS6KC1, SLC39A14, H2AC25, CRELD2, H2AC13, SH3BGR, DYRK4, H2AC18, GOLGB1, ARMCX3,
H3C8, ESRP1, MIR22, NRBF2, MAP1LC3B, H4C12, FNDC3B, TMEM43, H2AC15, TXNDC15, ERP44, STX5, MNT, ZSCAN31, EGR1, MIR1304, H1-2, SMCO4, FERRY3, KIF5C, KDM4A, ZNF165, WIPI1, SNORD5, MT1F,
VLDLR, SNORA1, CREB3L2, MIS12, H4C13, DNAJB9, GORASP2, SLC2A10, SOX9, RWDD2A, HYOU1, TXNIP, PCGF1, ANXA1, TSC22D3, PGM3, H3C6, SEC61A1, MAP1B, EIF3J, PER1, FHL2, SUCO, TMEM41B, ZNF184,
CYP27B1, NFIL3, GDF15, EDEM1, RNFT1, SNHG32, FKBP11, H4C16, HSP90B1, B4GALT7, SRP19, PPP3R1, ADAM17, ZNF432, MT1X, NFX1, POLR3F, FUT3, ZNF814, MAFF, SCD, FICD, CLGN, MYG1, IQCB1,
LMO4, HERPUD1, KLF4, MAX, SULF1, ULBP2, MARS1, MGAT2, GADD45A, ZNF365, TRIB1, RUSF1, HMGCS1, PRNP, PREB, DNAJC12, EIF2AK3, ISG20, GOLGA5, CKAP4, CGRRF1, NUPR1, H2AC19, MAN1A2, SEC23B,
ST6GALNAC4, SEC31A, MGLL, TGDS, LOC100996724, ETV5, H3C10, GMPPA, SLC31A1, PPM1E, H4C11, PYROXD1, TRIM16, LIPA, SPAG9, PIGA, ZFAND1, EAF2, SYNGR3, SARM1, PJA2, ICA1, SLC7A11, PHLDA1, TES,
OSBP, SEC24D, TMEM45A, ARMCX2, LOC100996761, MBNL2, RNASE4, H4C4, UBE2J1, ARL1, UFM1, CYP1A1, HSPA13, BMAL1, JUN, PPP1R15A, MSTO1, PPP4R3B, H3C11, CYP1B1, ARCN1, PRRC1, AREG, ITPKC, INHBE,
SETX, CEBPG, H4C9, ARTN, ATP2B1, WFS1, CRELD1, CDC6, SEC16A, H4C3, LAMP3, BORCS6, THBD, CARS1, SLC9D1, H4C15, CDK2AP2, H3C4, DDIT4, TMED5, FUT1, IFRD1, H4C2, H4C5, GMPPB,
CBY1, H2AC17, SAXO6, IER3, RIOK3, SEL1L, CNOT3, HSPA5, LZTFL1, IBTK, SLC35B1, H2AC16, IL21R, MOCOS, IL6ST, TAF1A, EDEM3, RCAN1, FADS3, SLC67A2, CAP2, GOLPH3L, STARD5, DHRS2, ATXN1,
RNASEH1, H3C12, SOCS2, LARP6, SERP1, SDF2L1, YIPF6, HMGCR, MANF, VAMP4, SSR3, SLC26A2, CEP57, ANG, SQLE, GLRX, GCC1, PSPH, POLM, RIOX2, CDR2, PDGFRL, AMOTL2, ATP2C2, GOLGA2,
MVD, NIBAN1, LHFPL2, CHAC1, TBC1D3P1-DHX40P1, EXT1, AZI2, FTSJ1, GARS1, SNX24, DNAJC10, BHLHE40, ARMCX5, DNAJC3, AAK1, KCTD5, ATF3, GTPBP2, CD55, ETS2, H2AC7, H2BC21, BRWD1, RNF41, TMED7,
DERL2, SNORA18, ING3, SNORA8, TMEM268, MIR22HG, MCFD2

Down in PC3 cells (329):
PBK, OTUB2, PTK7, SOX9, ALDH5A1, DOLK, CLDN4, NAB1, FHOD1, TCF7L2, MARCKSL1, HOXA10, POLQ, HOXA10-HOXA9, MIR196B, MEGF9, GABBR2, RPA1, MYB, DIDO1, SNORD115-7, LY75-CD302, SYNJ2BP-COX16, CYRIB, MALL,
HMGA2, GLI3, SYNM, INTS1, DNAJA1, SPRY4, LBR, SNORD115-26, HHEX, DIXDC1, PODXL, USP46, SLC35D1, PCYOX1L, STAG3L1, MCAM, TGOLN2, ALG6, TSPAN8, SORL1, ASB13, CHST2, ADCY9, MAT2A, SPATS2L,
KLHL3, APMAP, SNORD107, TGFBR3, DIPK1A, JAG2, SNHG14, ABCD3, CDC50A, CRYZ, IGF2R, DNA2, RAB40B, UBE2I, IFI44L, KCNN4, TNFRSF11A, AGPAT5, CASK, F2RL1, FSTL1, BHLHE41, SNORD14C, INHBB, MGAT5,
VANGL1, BNIP3L, SPHAR, SCAI, IPO9, CEACAM6, COL4A1, PFKFB3, GPC1, ADCY6, ZMAT3, SPC25, ABHD6, TBC1D16, NTSR1, NREP, ARB2A, CALU, OPN3, GM2A, FOXA2, LMNB1, FUCA1, CALM3, IQCE,
ADAM19, ITPKB, C2CD2, PPM1F, HSPA1A, SPRY1, SLC61A1, SNORD115-13, NR2F1, PAPSS2, GAS2L1, CPOX, KLHL23, HSPA1B, SLC6A8, UBE4B, COX16, PRKY, ALDH3A2, SNTB2, PECAM1, EPHB6, HSPE1, CD302, RAB4A,
CBX5, SLC25A3, CCNE2, EPHB3, TMEM164, NOTCH3, PCNA, FLNA, CALM1, PPP2R1B, NACC2, LAMA3, PHTF1, MYCBP, AKR1C3, ABCE1, NPTXR, CDKN2C, HEXIM1, HTRA1, WDCP, HSPA2, SEMA3F, DNAJC22, PRKX,
SMAD6, HELLS, TUBB, PLXNA1, LHX2, PRAME, PI3, KIAA0930, CXADR, FBXO9, PHOSPHO2-KLHL23, SNN, FBN2, PIK3C2B, F2R, PPP1R3D, CD9, PALMD, EIF2AK2, PRKCA, VAMP1, GALNT10, TMEM14A, MAP3K6, TRIB2,
HSPG2, UXS1, GPC4, KIAA0485, MREG, PASK, ST3GAL6, PROS1, C1GALT1C1, ICMT, MAP2K6, RIMS3, DSCC1, TMEM63A, JADE2, ANKRD36B, FAM171A1, EIF4EBP2, MAGI1, DFFB, SDC1, B3GNT2, WNT5A, BCL7A, GET1,
NAAA, BAG3, DPY19L1, CAMK2G, SNORD14D, ADGRA3, UNC119B, ABCC5, PDK3, GEMIN4, EHBP1L1, ITGA5, ST14, COL13A1, ASAP1-IT1, HSPA8, PCGF3, SLC5A3, CA12, COL2A1, SH3TC2, RIPK4, RBM8A, PCYOX1, WWTR1,
RASSF2, SBNO1, TRIM9, CCND1, MGAT4B, PLA2G7, CERK, SLC16A2, BLOC1S1, CCNF, DNMT3B, ERMP1, RAB27A, SUOX, TCF3, WDR37, SNORD116-28, HOXA9, MTCL2, SLC36A1, MCM3AP-AS1, ZCCHC24, ZBTB18, PIP4K2B, LPCAT1,
PTPRF, ENDOD1, IQSEC1, LAMA5, VASH2, CD59, DAG1, STRN, FBXO3, LPAR6, P2RY6, PHTF2, PUDP, MUC5B, FAM114A1, RHOBTB1, XYLT2, ATP2B4, GRPR, COL6A3, CROT, SLC16A3, LYPD3, GJA9-MYCBP, SNRPN,
NID1, SIRPA, FAM20B, FABP4, PTGER4, SIGLEC15, COL4A2, SLC1A1, SIX2, NPY1R, SERPIND1, PLAT, FZD8, ABCC4, SLC29A1, IL27RA, METTL3, TMEM121, KCTD12, CAPN2, CD44, CAMK2N1, PCOLCE2, DIP2C, ZC3HAV1,
HAPLN1, RCN2, SH3BGRL, PKNOX1, B3GALNT1, GINS2, DUSP6, GNPTAB, ADRB2, SKP2, LINC00342, RNFT2, ZCCHC2, MRC2, DEPP1, CTDSPL, AMD1, SPARC, CALM2, PTPN3, NUP210, ARL6IP5, NR2F6, TMT1A, E2F8,
SHROOM2, RIN2, HES1, IL13RA2

Up in PC3 cells (484):
AARS1, ABCA5, ABTB2, ADAM17, ADPRM, AGR2, AHR, AKAP12, AKAP17A, AMIGO2, AMIGO3, ANKHD1, ANKHD1-EIF4EBP3, ANKRD12, AREG, ARHGAP28, ARHGEF2, ARID5B, ARMCX3, ARMCX5, ASNS, ATF2, ATF3, ATF4, ATF7IP2,
ATP2B1, ATP2C2, ATP6V0A2, ATXN1, ATXN7, AVPI1, BAZ2B, BCL3, BET1, BHLHE40, BIRC2, BIRC3, BMAL1, BMP2, BNIP1, BRAP, BRD2, BTG1, C10orf88, C1orf116, C2orf42, C8orf44-SGK3, CALR, CARS1, CBLB,
CBS, CCL20, CCNA1, CCNO, CD55, CDC37L1, CDC42EP3, CDC6, CDH15, CDK17, CDK2AP2, CDK7, CDKN1A, CDR2, CDV3, CEBPB, CEBPG, CEP57, CFAP69, CHAC1, CHIC2, CITED2, CLCF1, CLDN1, CLDN15,
CLIP1, CNOT3, CNOT4, CREB3L2, CRELD1, CRELD2, CSGALNACT1, CSGALNACT2, CTAGE4, CTAGE8, CTAGE9, CTH, CXCL1, CXCL2, CXCL3, CXCL8, CYLD, CYP1A1, CYP1B1, CYP20A1, CYTH2, DCLRE1C, DDIT3, DDIT4, DDX10,
DERL2, DHRS2, DLC1, DLG1, DLX2, DMBT1, DNAJB9, DNAJC12, DNAJC3, DNAJC6, DST, DUSP1, DYRK3, EAF2, EDC3, EIF1, EIF2AK3, EIF2S2, EIF4EBP3, ELF1, ELL2, EPRS1, ERP44, ESRP1, ETS1,
ETS2, ETV5, FBXL6, FERMT2, FERRY3, FGF2, FHL2, FICD, FKBP14, FNDC3B, FOSL2, FRMD4B, FST, FYN, GADD45A, GADD45B, GALK2, GARS1, GATA6, GCC1, GCLC, GDF15, GFPT1, GK, GMPPB,
GOLGA4, GOLGA5, GOLGB1, GOSR2, GOT1, GTPBP2, H1-10, H1-2, H2AC18, H2AC19, H2AC6, H2AC7, H2BC10, H2BC21, H2BC4, H2BC5, H2BC6, H2BC7, H2BC8, H2BC9, H3C1, H3C10, H3C11, H3C12, H3C2,
H3C3, H3C4, H3C6, H3C7, H3C8, H4C1, H4C11, H4C12, H4C13, H4C14, H4C15, H4C16, H4C2, H4C3, H4C4, H4C5, H4C6, H4C8, H4C9, HBEGF, HBP1, HDAC9, HERPUD1, HIVEP1, HMGCS1,
HSD17B7, HSP90B1, HSPA13, HSPA5, HSPBAP1, HYOU1, IBTK, ICAM1, ID4, IFI16, IFRD1, IL11, IL23A, IL24, IL33R, IL6, ING3, INHBA, INTS12, INTS6, INTS7, IQCB1, IRF1, IRS2, ITPKC,
JAG1, JMJD1C, JUNB, KCNJ2, KCNMB3, KDM4A, KDM6A, KDM7A, KLF10, KLF4, KLF5, KMO, KMT5A, KRT34, LAMB3, LARP6, LDLR, LIF, LIN37, LOC100653049, LOC101060696, LRRC49, LTB, LZTFL1, MAFF,
MANF, MAP1LC3B, MAP3K14, MARK3, MARS1, MCFD2, MEX3C, MIA2, MID1IP1, MIR1304, MIR22, MIR22HG, MIR3652, MIR612, MIS12, MITF, MMP10, MOCOS, MRPS31P5, MRTFA, MSTO1, MSTO2P, MT1F, MT1X, MTFR1,
MTHFD2, MTO1, MYC, NAMPT, NBR1, NCALD, NCK1, NEAT1, NFE2L2, NFIL3, NFKB1, NFKBIE, NFX1, NIBAN1, NIT1, NNMT, NR1D1, NR1D2, NR3C1, NR4A2, NRIP1, NSDHL, NUCB2, NUP58, NUPR1,
OASL, OGT, ORC5, OSBP, PAFAH1B1, PAWR, PCGF1, PCK2, PDE4D, PDIA4, PEG10, PER1, PER2, PGM3, PHLDA1, PI4K2A, PICALM, PIGA, PIP5K1A, PJA2, PLAU, PLK3, PMAIP1, POLR3C, PPCDC,
PPIB, PPM1B, PPM1D, PPP1R15A, PPP4R3B, PRKCZ, PRSS16, PSAT1, PSPC1, PSPH, PTGS2, PTHLH, PTX3, PUM3, QKI, RAB33B, RAB5A, RAPGEF2, RASSF1, RBCK1, RCAN1, RELA, RELB, RIOK2, RIOK3,
RND3, RNF113A, RNF19B, RNF41, RNMT, ROR1, RPL10, RPP38, RRAS2, RSRC2, RWDD2A, SARM1, SARS1, SAT1, SCAF8, SCEL, SDF2L1, SEC23B, SEC24A, SEC24D, SEL1L, SENP5, SERP1, SETX, SFT2D3,
SGK3, SH2D3A, SHMT2, SIAH1, SIK3, SIRT1, SLC1A4, SLC1A5, SLC30A1, SLC33A1, SLC38A2, SLC39A14, SLC3A2, SLC7A1, SLC7A11, SLC7A5, SMAD7, SMOX, SNAPC1, SNHG17, SNHG32, SNORA1, SNORA18, SNORA32, SNORA40,
SNORA70, SNORA8, SNORD5, SNRK, SOCS2, SPSB1, SQSTM1, SRCAP, SSBP2, STC2, STK17B, STX5, SYNE1, SYT1, TAF1A, TAF1D, TES, TGDS, TGFB2, TGIF1, THAP1, THBD, THRA, THSD1, TIMM17A,
TIPARP, TMEM268, TMEM39A, TMEM41B, TMEM50B, TMF1, TNFAIP3, TNFRSF10B, TNFRSF12A, TNFSF15, TOGARAM1, TRA2B, TRAF6, TRIB3, TRIM27, TRIM5, TRIP11, TRMT13, TSC22D1, TSC22D3, TSLIG2, TSPYL2, TTPAL, TUFT1, TULP3,
TXNIP, UAP1, UBE2H, UBE2J1, UBIAD1, UPP1, VEGFA, WAC, WARS1, WDR33, WDR5B, WIPI1, XBP1, YARS1, YIPF5, YJU2B, YRDC, ZBTB10, ZCCHC8, ZFAND1, ZFAND3, ZFPL1, ZHX2, ZKSCAN5, ZMYM5,
ZNF165, ZNF184, ZNF202, ZNF227, ZNF26, ZNF274, ZNF419, ZNF586, ZNF804A

Compound: thapsigargin
